# LJP006 MDAMB231 24H-canertinib-10

Organism: Homo sapiens
Source: Enrichr library LINCS L1000 Chem Pert
Set type: genes differentially expressed after treatment with a drug or compound
Resource: https://clue.io/

Up-regulated or higher (97):
FDFT1, MXI1, CTSL, MOSPD1, CHAC1, HSD17B7, MAP1LC3B, TRIB3, BNIP3, LPIN1, CDKN1C, HSPA1A, NEAT1, TSC22D3, ABCC3, DAB2, BHLHE41, GNAI1, CRISPLD2, PRKCQ, VEGFA, ASNS, TPP1, GOLGA8A, SLC7A8,
LAGE3, TM7SF2, PLIN2, SPOCK1, VWA5A, GABRE, GDF15, SLC16A6, PBXIP1, THBS4, IFITM1, IRS2, SERINC5, SDCBP, QPRT, G6PD, IL1R1, GALE, SFRP4, ANGPTL2, ADGRG2, LGMN, F13A1, MME, WIPI1,
DDIT3, SCD, BEX3, GOLGA8B, KLHL24, NEU1, ALDOC, EMC3, SQSTM1, MDK, EEIG1, FTH1, ISG20, TCIM, CTSA, IGFBP3, ZNF423, SLC2A3, RRAGD, GNPDA1, TFPI, GRN, CD55, LOX, CFI,
DUSP3, ETFB, KDM3A, FADS1, TCEAL9, LAMP2, DDIT4, HMOX1, LDLR, ABHD4, HEXA, HBP1, DNAJB9, ASS1, GLRX, ME1, BLVRB, C1R, SELENOP, SLC6A8, CXCL5, STXBP2

Down-regulated or lower (76):
ACOT9 ADRB2 AURKA AXL BIRC5 BUB1 CCN2 CCNA2 CCNB2 CCND1 CDCA8 CDK1 CENPA CEP55 COL1A2 COL3A1 CRIM1 CTPS1 DLGAP5 DMD ERLIN1 ESR1 EZR GINS2 H2AZ2
HNRNPA3 HNRNPD IGFBP7 KCTD12 KIF11 KIF18B KIF20A KIF4A LMNB1 MAD2L1 MCM10 MCM3 MCM4 MEX3D MMP9 MYB MYBL1 MYCBP MYOF NCAPG NDC80 NEK2 NMT2 PBK PCLAF
PCNA PLK1 PODXL POLE2 PRC1 RFC3 RRM2 S100A2 SERPINE1 SHCBP1 SMC4 SNRPB SNRPD1 STEAP3 SYNJ2 TACSTD2 TAGLN2 TDP1 TM4SF1 TMPO TOP2A TPX2 TRIP13 TUBB3 TUBB4B
WDR1
